Gene list: SA-1922006
Species: Homo sapiens
Database: Enrichr library LINCS L1000 Chem Pert Consensus Sigs
Set type: genes differentially expressed after treatment with a drug or compound
Resource: https://maayanlab.cloud/sigcom-lincs/#/Download

Up-regulated or higher (245):
RAB40B, PGAP3, PROM1, FABP4, CA12, TSPAN7, VTCN1, NDRG1, APOLD1, ACKR1, ZBTB18, CSGALNACT1, CHN2, MMP3, GREB1, RNASE1, SOCS1, TNNT1, LEF1, TM7SF2, GLUL, ZCCHC24, SERPINE2, COL15A1, MAFB,
NKX3-1, IGFBP5, ARHGEF3, SOX9, PRAME, CCND2, SELENOP, CLDN3, SFRP1, FUCA1, IGFBP2, RAMP1, FXYD1, LPAR6, CSRP2, TTC39A, RGS5, SPRR1B, RPA3, ADIRF, NAT1, MT1M, SLC12A2, IFITM3, S100A2,
DPYSL3, TPSAB1, COMP, LRP4, LRIG1, GNAS, GNAI1, SCGB1D2, STK39, CCNG2, KRT6A, PCK1, GLUD1, TFF1, SORBS1, TSC22D1, TSPAN1, C3, GMPR, NMU, LYVE1, KRT6B, SPOCK1, PLN, KRT17,
TPPP3, MAOA, RETREG1, PENK, SPRR1A, GPX3, HSPA2, ENPP2, IQCK, REG3A, MAF, CCL21, DSG3, ARID5B, MME, PBXIP1, HBB, FGF13, GNAL, TCF4, ALDH1A2, CSTA, SYT1, PALLD, MT1G,
DEFA6, GSTM3, MXRA7, DCHS1, TPSB2, TFF3, MAOB, HLA-DRA, SAT1, TSPAN6, HCFC1R1, SMTN, NUPR1, HMGCS1, CHMP4A, PPP1R2, KLK10, AREG, TP63, FGFR2, COL18A1, IGF1, PTP4A3, CLGN, TRIM8,
RABEP2, JUP, MITF, MMP9, TGFA, ARMCX3, VWF, SYNM, PLCL1, SPARC, MT1X, CD209, ERBB2, ORAI3, CYTL1, MATN2, CXCL14, TBC1D9, CD9, GPRC5B, ANPEP, RTN1, ELOVL5, MAPKAPK3, DLD,
TBL1XR1, LGALS1, CD74, ZNF395, MSMB, PCCA, MTUS1, CLCA2, SMC1A, SLC27A2, MLF1, EPHX2, EIF2S3, FHL1, TRIM29, CDKN1C, PRSS8, BACE2, HMG20B, PDGFRL, KRT5, PTK2, CD34, IFITM1, PDE2A,
FBN2, THBS4, TXNIP, S100A8, ALOX15B, NIPSNAP2, DMBT1, IFI6, ECM1, SEMA3F, KLK11, SPRY1, KIF13B, TMSB15A, CDH5, CYP1B1, RAI2, AQP3, SDC2, FOXO1, AOC1, PI3, FGFR1, IL1RN, DES,
HOXC6, ST6GAL1, ABAT, NT5E, PCP4, EFNA1, CKMT2, AQP1, CLU, EBP, SLC44A4, SYNE2, HSPB7, MYH11, MCAM, ARG2, NPY1R, ITGA6, FGFR3, NEU1, AZGP1, EPHB3, SPARCL1, GJA1, CD93,
IPO13, COX7A1, RBPMS, ESR1, CRYAB, AKR1C3, MAGED2, KRT15, PLTP, CPQ, APOD, OLFM4, NDRG2, KRT14, DLK1, PDK4, GDF15, TGFBI, PIP, NTRK2

Down-regulated or lower (248):
TGFB1, ARHGAP15, DDX21, FABP7, DNAJB1, LAPTM5, EIF3M, SLC20A1, WASHC5, STX1A, MRPS2, SLC7A7, ANXA10, DAPK1, SERPINB9, EIF5, TRMT1, SCO2, KLF6, PPFIBP2, HAS2, PEG3, MRTO4, CDCA4, C5,
PTX3, TNFRSF17, CACNA2D2, GFPT2, TCEAL2, YTHDF1, AURKB, CTSG, APOC1, CORO1A, PHLDA2, FLG, LMCD1, RSU1, PPP1R15A, EREG, NCF4, HNRNPM, SLC4A4, INA, MYBL1, HAMP, IER2, INSR, COL5A2,
LMO4, ARHGAP32, DUSP2, FMO2, ARHGDIA, HCLS1, KDM5D, CYP4B1, RSL1D1, CITED2, TLR7, CREB1, EPHA3, NAGK, HIPK3, RPS4Y1, ANKRD36, ADA2, RFTN1, CTSE, PPP1R10, LYPD1, GMFG, SCG2, ANOS1,
TAGLN2, CXCL10, YME1L1, CDV3, ITGA4, HPGD, DOCK2, FOSL1, MRPL3, LAIR1, MTCL1, CCR5, SPINK1, VDAC1, RND1, MBP, NIP7, KRT7, LMO3, CD69, MBOAT7, RGS4, DHDDS, HOXA5, CAPRIN1,
GAP43, RND3, SOX11, OXTR, SLC17A9, ADGRG6, CDC42SE1, STK38, TP53I3, PNMA2, FGG, SRSF7, GNA13, TYMP, EN1, ELAVL1, SRM, TREM2, LIF, ZFAND5, JMJD6, CNR1, ELL2, SPATS2L, THBS2,
MNDA, KCTD20, PIK3CD, RBMS1, STAT1, NAV3, ENC1, EIF4G1, VNN1, PWP1, UCK2, ATG7, PAEP, TFRC, STXBP2, HSD17B11, SAMSN1, GOLGA8A, HNMT, PLEKHA1, HNRNPH1, CHEK1, APBB2, MFAP2, ABCA1,
SPOCK2, CPB1, GLIPR1, OLR1, TNFAIP2, ALDH2, SERPINH1, POLR3G, TLR4, DPYD, DHRS2, ACTN1, NBPF10, FNDC3B, ADAM28, ADGRG2, PON3, EDIL3, FAM120A, RCHY1, GZMB, FBP1, TPK1, LTA4H, AZU1,
SIX2, F2RL1, GCH1, RFC2, SLC7A11, HOMER3, ALOX5AP, TRIM36, SNX7, SET, PTPN1, SPEN, SELL, NT5C2, DDX39A, HSPA6, RPL10, TFPI2, SLC6A14, GATA6, FAM3C, ZNF266, PAFAH1B1, HNRNPAB, FRS2,
TENT5A, MOXD1, RCAN1, RHOBTB3, CHAC1, GBP1, RGS17, PSAT1, PBX3, GULP1, SRSF1, ZNF331, B3GALNT1, CAPRIN2, PAWR, REEP5, HTN1, ADCY7, TASOR2, INAVA, RNASE2, ARHGEF12, PLA2G15, HMOX1, OXA1L,
COTL1, PSRC1, SCYL2, FKBP11, AP1S2, MS4A3, ZDHHC6, IER5, SMCO4, FRMD4A, CXCL9, LPXN, ASNS, RAB23, CHI3L1, SRC, POSTN, ARL14, PLAC8, RGS1, HAL, ELANE, FOXD1
